Up-regulated Proteins In The Liver Of 6 Mon HD Q175 Mice Vs Q20 PXD005641
Homo sapiens, Enrichr library HDSigDB Human 2021

Set type: gene signatures collected for Huntington's disease research
Resource: https://www.hdinhd.org/

Genes (33):
ACTA2, ACTC1, ALDH7A1, ARSK, BIN3, CTRB1, CTRB2, CYP2B6, CYP2E1, DEPDC7, EPM2A, GPHN, GSTA1, GSTA2, GSTA3, GSTA5, H1-0, H1-3, H1-5, HNRNPM, ISOC2, LXN, MED15, MISP3, MRPS21,
NOP10, PKM, POLR3C, RPS24, STON2, TMT1B, UFSP1, URAHP
